# CRCGN014_HEPG2_3H:M05

Organism: Homo sapiens
Source: Harmonizome dataset Carcinogenome Chemical Perturbation Carcinogenicity Signatures
Set type: small molecule perturbation
Association: gene-small molecule perturbation associations by differential expression of gene following small molecule perturbation
Measurement: gene expression by L1000 assay

barium chloride dihydrate 40.4 um perturbation at 3 h in HEPG2 (Carcinogenome)

Increased expression (33):
- ABCC5 (ATP binding cassette subfamily C member 5)
- MAP7 (microtubule associated protein 7)
- LCN2 (lipocalin 2)
- LPAR2 (lysophosphatidic acid receptor 2)
- BACE2 (beta-secretase 2)
- CBR3 (carbonyl reductase 3)
- CHMP6 (charged multivesicular body protein 6)
- ADRB2 (adrenoceptor beta 2)
- MLLT11 (MLLT11 transcription factor 7 cofactor)
- P4HTM (prolyl 4-hydroxylase, transmembrane)
- FZD7 (frizzled class receptor 7)
- KCNK1 (potassium two pore domain channel subfamily K member 1)
- NOSIP (nitric oxide synthase interacting protein)
- CXCL2 (C-X-C motif chemokine ligand 2)
- EPHB2 (EPH receptor B2)
- GDPD5 (glycerophosphodiester phosphodiesterase domain containing 5)
- UBE2A (ubiquitin conjugating enzyme E2 A)
- UBQLN2 (ubiquilin 2)
- SNAP25 (synaptosome associated protein 25)
- MEST (mesoderm specific transcript)
- ATP11B (ATPase phospholipid transporting 11B (putative))
- KIF20A (kinesin family member 20A)
- MCUR1 (mitochondrial calcium uniporter regulator 1)
- TLK2 (tousled like kinase 2)
- SSBP2 (single stranded DNA binding protein 2)
- CHRND (cholinergic receptor nicotinic delta subunit)
- TBC1D9B (TBC1 domain family member 9B)
- TBP (TATA-box binding protein)
- CHODL (chondrolectin)
- NUDT9 (nudix hydrolase 9)
- GNAI1 (G protein subunit alpha i1)
- NFATC4 (nuclear factor of activated T cells 4)
- TXNL4B (thioredoxin like 4B)

Decreased expression (27):
CASP7, SPAG4, CCDC86, CDKN1B, PPP2R3C, DNAJA3, SLC7A5, IARS2, PCNA, TMCO1, LDHD, EDEM1, CCNB1, HERPUD1, MAPK13, NGRN, CDC20, NT5DC2, CSK, TLCD3A, CCNH, TXNDC9, WDR7, SNX11, GLOD4,
TCTN1, MTA1
